Manidipine
Homo sapiens, Enrichr library LINCS L1000 Chem Pert Consensus Sigs

Set type: genes differentially expressed after treatment with a drug or compound
Resource: https://maayanlab.cloud/sigcom-lincs/#/Download

Up-regulated or higher (242):
HSD17B11 CFDP1 PDGFD MGP TOX F12 GAL IGFBP5 VCAM1 EFHD1 NUDT4 LAMA4 NUSAP1 LITAF SYT17 CSTA PBLD CEACAM6 MAF TNFAIP3 HOXC6 PADI2 FAM171A1 PGAM1 PHOX2B
S100A7 TCN1 FXYD2 CPT1A SLC1A1 MARCKS SCGB2A2 SLPI SUCLG2 DEFB1 PLBD1 WWOX MYLIP ADM RETREG2 TIMM17B HILPDA AKR1B10 ALDH8A1 NPIPB3 PCK2 CAPN3 CHP1 HLA-DQA1 DDIT4
CDC42EP3 PNMA2 TRAP1 TRMT2B TUBB2B NRN1 GATA6 COCH FAR2 ORAI3 JPT2 PRODH ATP8B1 DNTT GRB7 SERPINA1 NTS DIPK1A ENPEP CAPNS1 SLC7A7 PIK3C2B ANO1 ZBED8 FGF13
PTPRD CARHSP1 MAN1C1 TFDP2 ALDH2 AK4 PAN2 ENO2 PDGFRA TCFL5 PCCA TMOD1 TARBP1 RGS4 POLR2I GPM6B LDB2 MINDY1 CYB5R2 KNTC1 LETMD1 COG7 CCL4 NDRG1 CLDN10
CRISP3 COBL TMEM176A GALNT7 GPR37 CEACAM5 WEE1 C1R CSRP2 ITM2A ADD3 ZNF302 VEGFA PLCL1 TMEM45A TBC1D16 XBP1 POU2AF1 S100A9 CYTH1 PDZK1IP1 CRMP1 DNAJB6 PTTG1 PTK2
FCGBP TMSB15A GOLGA8A NUPR1 COL6A1 UCHL1 ATP11B NELL2 MXI1 SPRY2 SLC2A3 ANXA6 GSDMB ABHD4 GPI RCAN1 RAPGEF5 PROM1 MKNK2 SLC1A4 KCNJ16 BLNK ALDH1A2 SLC67A1 S100P
FMO4 NEFM MID1 ZMYND8 OGDHL SORD PRAME COLEC11 ANO10 SELENBP1 LPAR1 SOBP BCL11A EIF5 TNFRSF11B CORO1A ACOX2 STC1 ACTA2 INPP5F WSB2 PPFIBP2 HSPA2 VLDLR SH3GL3
SORBS2 ELF3 ICA1 RNF167 SHTN1 TNFSF10 ADCY1 PGAP3 ATXN1 RETREG1 KDM3A SLC38A1 DLK1 CD200 JAM3 NID2 TCTA NVL ARHGEF10 RARRES1 RRAGD NCALD ZNF580 CLDN8 TMEM176B
MSH6 DEFB4A AUTS2 COL1A2 CEP70 FGG ALDH6A1 CCNB1IP1 PCNA PEBP1 MAL TRIM14 CRABP1 SERPINA5 KLF4 DHRS3 KMO CXCL12 C1S CFAP20 PRPH SHMT2 DHTKD1 SCNN1A IFITM1
FAXDC2 IGFBP2 S100A8 HP CLIC4 EFHC1 TMEM63A CHI3L2 CA12 PELI2 RNASET2 RGS10 CSAD PRKCB PHGDH IGSF3 AKAP12

Down-regulated or lower (247):
PDLIM1 ACVR1 MYH7 PDGFC GNG11 MSLN TXNL1 E2F3 DUSP11 ADGRL2 EPHA2 SMAD7 PPP1R3C OSMR NOTCH1 TMEM70 GLS AMPD2 SLC39A6 NR1H2 PRMT3 CLEC2B FCER1A NEDD4 NR4A2
LAPTM4B NOTCH2 METRN TNNC1 SFTPB CHPF2 HBB RDX BRD4 NEFH DKK1 APLP2 HOPX PTP4A1 PSMD4 KCTD12 CCN2 DES ZNF185 TACC3 ATP2B1 IRS1 S100A2 NUDT9 SPINK1
LTBP3 QKI PPP3CA FNDC3A WDR7 CD40 SRI PRDX2 BST2 FABP4 PLD3 RNF115 HDAC9 SLC20A1 SLC25A46 PTPRM MYL2 ID2 EIF1AY MSMB TNS3 CYP4B1 RAB2A NDNF VASP
SYNC PHTF2 PEA15 AURKB TSPAN13 NAT1 ZNF593 WTAP CEMIP2 PTPRE FLRT3 TIMP3 RNPS1 UBE2E1 RRS1 PRKRA YTHDF1 TNNI2 CST3 MBOAT7 MET REXO2 LEPROTL1 ACSL4 NT5DC2
CDK2AP1 TGFB1 LYZ COL11A1 OLFM4 CLEC10A LPL SC5D ARMC1 TXNIP CYP26B1 MTCL1 PFDN2 FDPS PPIF IDI1 RHOBTB1 ERBB4 MAP7D1 PUF60 MED17 GPSM2 MFNG EFR3A CSGALNACT2
TUBB2A GADD45A NRIP3 NFATC3 NDEL1 KRT14 IL18 MYH1 MYBL1 PDHX SCUBE2 CTSZ SLC34A2 RXRA PPARG MMP2 CSRP3 FHOD3 TENT4A IL1R2 CKM NBPF10 ADRM1 RPS4Y1 PMM2
MYBL2 AREG FAM193A CXCR4 TNNT3 SOX17 CA3 RP2 ADH1B NRP1 DCK CD36 VPS72 E2F8 EEF1A2 CLIC5 CALD1 CCNE1 NSMAF CGRRF1 SLIT2 SLC2A6 HSPB8 F3 COQ2
ZCCHC2 SMTN SLC30A1 SRC CRYAB MYBPC2 BMP6 PTS S100A6 ADAM9 SMAD4 CD74 RRP12 FRY RTN2 MCAM KLHL41 SLC35D1 OSBPL3 RPS6KA3 TGFBR2 DUSP7 ATP1A2 PHLDA2 KRT8
GPER1 MYBPC1 DHRS2 DYNC1LI1 UBE2E3 DNAJA3 COL8A1 TXNDC9 TNFRSF12A HMGCS1 PAPSS1 ESR1 DDX21 TOR4A SOAT1 LDOC1 SIK1 FADS2 FLNA SNRK SLFN12 NXN SPHK1 AXL CEBPB
CCR2 TPM3 LGALS1 CASP10 MBD2 CXCL11 PLEKHM1 ID1 THBS1 MFAP2 MYH2 SERPINB5 TMEM100 LYPD1 LMO3 TNNI1 PKIA TBC1D9 EREG SGCG CSF2RB XK
